GSE102269_3_v_0_clpp_mouse
Mus musculus (genes given as human orthologs), Harmonizome dataset RummaGEO Gene Perturbation Signatures

3m gv wt strain c57bl/6j oocytes passage p1 /variation wild type age 3 months (germinal vesicle) vs 6m gv ko strain c57bl/6j oocytes passage p1 /variation clpp / age 6 months (germinal vesicle) (RummaGEO, )

Study: GSE102269
Link: https://rummageo.com/term-search?q=GSE102269
Set type: gene perturbation
Association: gene-gene perturbation associations by differential expression of genes across RNA-seq samples from NCBI GEO
Measurement: gene expression by RNA-seq

Increased expression (154):
ARL15, AP5M1, DDX25, KCNK18, CTPS2, ADM2, CSE1L, CDH8, TMEM161B, RNF2, RAB18, CRAT, ZNF182, STRADA, TMEM184C, ZWILCH, FTSJ1, SEC22A, GDAP2, PPHLN1, SERPING1, YJU2, M6PR, ASB8, TMEM106C,
TBC1D25, NLRP14, TBCE, LTV1, CCNB2, CD36, YME1L1, MTA1, EPN1, RNF122, CRYBB1, STN1, RPS27A, COG6, CD164, KCMF1, TRAPPC3, TRPC5, LRRCC1, TUBG1, GRINA, ALG12, SEPTIN2, VPS41, IL34,
CDH6, CHUK, TUBAL3, NOBOX, MPP1, IL1RAP, PUDP, RHOA, PNPLA2, YIPF1, IL10RB, CNGA2, ZWINT, CCNT1, ABLIM3, MTFR2, CHRNB1, FAR1, MTFR1, LCLAT1, PRR14, PGAP1, UBL7, TOM1L1, KIF9,
CLEC12A, RNF13, RNF170, CDC42, TAF9B, AP3M1, MPZL1, GMDS, RNF126, ZBED3, PGM1, ICOSLG, ATAD1, ZNF207, UQCRC2, MAX, LRIF1, ACTR10, RABL3, SULF2, FBXL5, SLC10A6, GOLPH3L, ADPGK, PDE1A,
ATG4A, DLD, NUP188, AGPAT3, CLVS1, TXNDC12, IPO11, SHB, KLK14, PRRT3, ALAS1, FAM50B, TBC1D31, ELAVL1, GPR37L1, CPTP, ASGR2, PRIM2, ATR, ULK3, INPP5K, PRR29, PDHB, KATNBL1, FBXO9,
SLC3A2, GPS1, AP2M1, ST7, DARS1, ORC5, GUCA2A, PRKAB1, DNAJC22, CSDE1, DUSP4, PRIMPOL, XRCC5, ZSCAN12, DOCK1, GTF2E2, IFT46, NIPSNAP2, TCP1, SERINC1, NRBP1, C11orf24, CENPN, ZFP57, CASTOR1,
VPS26A, TUBB, STX12, MAPRE2

Decreased expression (112):
ABL2, ADGRL4, AHDC1, ALDH1A3, ALG10, ANP32E, ATG2A, BATF3, BCL2L11, BEND5, BICRA, BTG2, CABS1, CASKIN2, CCNYL1, CDK12, CDV3, CENPB, CLPP, CLSTN1, CNRIP1, COL16A1, CPA6, CRK, DACH2,
DENND5B, DRC7, E2F2, ESYT2, FAM78B, FAT1, FOXK2, FOXO3, FZR1, GATAD2B, GGA3, HAUS1, HMGN5, HNRNPUL2, HOXA7, ICMT, IGF1, IKZF2, INSM1, INTU, ITGB3, KDM6B, KIF1C-AS1, KLF13, KLHL14,
KMT2B, LIMD1, LLGL2, LRATD2, LRRC14, MAP3K21, MAPK8, MAPKBP1, METTL6, MFN2, MSANTD1, MYH15, NCAM2, NOTCH2, NPBWR1, PER3, PHF12, PHF23, PIK3CD, PKD2L1, PKP1, PLEKHA3, PPIP5K1, PPP6R1, PRR18,
RBM15, RDH10, RELN, REP15, SERTAD4, SH3PXD2A, SHROOM2, SLC13A2, SLC46A3, SMAD3, SOCS7, SON, SPRED2, SRGN, STK10, STK11, STK36, TACC2, TAF4, TFAP2E, TIMM22, TIMMDC1, TMEM11, TRAK1, TRIM11,
TSC2, TTPAL, TULP3, UBQLN2, USP19, VAMP3, VASN, WBP1L, XPR1, YBX2, ZNF319, ZNF598
